Organism: Homo sapiens
Source: Enrichr library LINCS L1000 Chem Pert
Set type: genes differentially expressed after treatment with a drug or compound
Resource: https://clue.io/

Up-regulated or higher (122):
ABCA6, ACAA2, ACSF2, ADCY9, ADGRL4, ADH5, AGRN, ALB, ALDH4A1, ALX3, APEH, APOC1, APOC4, APOD, APOE, ARHGEF10, ARID4B, ASGR2, ASH1L, ATRAID, B9D2, BATF, BCLAF1, BHLHE40, BID,
BIRC5, BRCA2, CAPN10, CCND1, CD36, CDH3, CDHR1, CEP76, CHPF2, CIZ1, COCH, COPS7B, COPZ1, CPD, CTSD, DICER1, DTX2, EFCAB11, EPAS1, EPS8, ERBB3, ERLIN1, FOXC2, FPGS, GNRHR,
GYG2, H2BC8, HNRNPA3, HSPA13, HTR5A, HUS1, IDUA, IGF1R, IL21R, ISG20, ITGB3, KAT8, KAZN, KDM4A, LAX1, LDB3, LMO4, LOC145678, LRP3, LTBP3, MGRN1, MRPL15, N4BP2L2-IT2, NASP, NEMP1,
NR2F6, NR4A1, NRXN2, OGFRL1, OR1D2, PAX4, PDK3, PKLR, PLCE1, PLPBP, POU3F2, PPFIBP2, PPIA, PPP1CC, PPP1R7, PPP2R5D, PROM1, PRPF18, PTK2B, PXN, SIGLEC8, SLC25A13, SPIDR, TALDO1, TANC2,
TBC1D1, TGFB2, UBR7, XBP1, ZNF783, ZNF787, ZNF79, ZNF839, ZNF93, ZNHIT1, ZNHIT2, ZNHIT3, ZNHIT6, ZNRF4, ZP2, ZPBP, ZRSR2, ZSCAN12, ZSCAN16, ZXDB, ZYX, ZZEF1

Down-regulated or lower (59):
DENR, DNPH1, CLTCL1, ADCY1, GAP43, CSGALNACT2, FKBP4, FAM117A, CD7, ALOX5, TNIP1, ACTB, CES3, MEF2C, ARIH2, STAT5B, UBE2L6, CDK1, EGFR, PIP4K2B, LAGE3, EXOC2, HAVCR1, CORIN, FLT1,
AGL, NT5DC2, ARRB2, LSR, HADHB, EED, BABAM2, FLNA, CLIC4, BCAR3, ADRB2, MLLT11, AP3S2, CASKIN2, GATA3, DTNA, ASMT, DNAH3, CABIN1, DUSP3, PCMT1, AMD1, FBXW7, CXCR3, BAIAP3,
RAB31, MYL9, ATP2A3, TM9SF3, BLK, IFNA2, CALR, CMAHP, CEP135

Gene list: CPC009 MCF7 24H-BRD-A75301702-10.0
